Gene set: mianserin-2231
Species: Homo sapiens
Database: Harmonizome dataset CMAP Signatures of Differentially Expressed Genes for Small Molecules
Set type: small molecule perturbation
Association: gene-small molecule associations by differential expression of gene following small molecule perturbation
Measurement: gene expression by microarray

Increased expression (99):
HOXA10 NF2 RBM5 SH2D3A TGFB2 PAX5 DMPK BAZ1B TNFRSF25 GNL3L PARD6B SRSF5 ADGRB2 HBEGF NGLY1 FN1 PALM ITIH5 SUZ12P1 AIF1 CTBP2 PSCA NR4A3 PSMB2 ETV6
WIPI2 CASP2 ITM2C XRCC2 COL13A1 OGA MED18 PAQR5 MFSD6 MBD2 TRMT2B SIGLEC6 SKIL DDR1-DT RNGTT MEX3D CFAP70 ZNF235 IL6ST RBM12B CFDP1 RABGAP1 KCNJ5 PCSK6 NDUFA2
PSG6 CTNNA1 APPBP2 GINS4 ALMS1 GUSBP3 CDC42 RASSF2 NR3C1 HFE NME5 TAOK1 EFNB3 NFAT5 FAM186A AK2 TBKBP1 MAFF AHNAK DDX51 TGFBR3 RB1 RHOBTB2 LOXL2 BCAT1
ERCC4 KIF25-AS1 PRRG4 ZNF652 CFLAR CFAP410 CD48 SPRR1B SHFL DOCK5 DLC1 PIK3IP1 ELOVL5 CFP POFUT2 DIS3 SLCO2A1 TAS2R1 ZMYND8 ECE1 ASAP3 PTAFR CCR5 FUT5

Decreased expression (97):
- ETAA1 (ETAA1 activator of ATR kinase)
- MGC12488
- DGAT1 (diacylglycerol O-acyltransferase 1)
- RECQL4 (RecQ like helicase 4)
- CYP4F11 (cytochrome P450 family 4 subfamily F member 11)
- SH2D4A (SH2 domain containing 4A)
- MVP (major vault protein)
- PLAC1 (placenta associated 1)
- PITX2 (paired like homeodomain 2)
- ZNF205 (zinc finger protein 205)
- TPCN1 (two pore segment channel 1)
- ERMAP (erythroblast membrane associated protein (Scianna blood group))
- DNAJB2 (DnaJ heat shock protein family (Hsp40) member B2)
- TICAM1 (TIR domain containing adaptor molecule 1)
- DPY19L1P1 (DPY19L1 pseudogene 1)
- TMA16 (translation machinery associated 16 homolog)
- SYNC (syncoilin, intermediate filament protein)
- CA11 (carbonic anhydrase 11 (inactive))
- ZNF37BP (zinc finger protein 37B, pseudogene)
- FLJ11710
- TBC1D17 (TBC1 domain family member 17)
- CDON (cell adhesion associated, oncogene regulated)
- PAIP2B (poly(A) binding protein interacting protein 2B)
- PDK1 (pyruvate dehydrogenase kinase 1)
- FBXL8 (F-box and leucine rich repeat protein 8)
- TRPM4 (transient receptor potential cation channel subfamily M member 4)
- TESC (tescalcin)
- GJA9 (gap junction protein alpha 9)
- STIM1 (stromal interaction molecule 1)
- B3GNT3 (UDP-GlcNAc:betaGal beta-1,3-N-acetylglucosaminyltransferase 3)
- SOX3 (SRY-box transcription factor 3)
- RCAN3 (regulator of calcineurin 3)
- ACBD4 (acyl-CoA binding domain containing 4)
- AMPD1 (adenosine monophosphate deaminase 1)
- GCNT2 (glucosaminyl (N-acetyl) transferase 2 (I blood group))
- C14orf93 (chromosome 14 open reading frame 93)
- TMEM45A (transmembrane protein 45A)
- ZNF204P (zinc finger protein 204, pseudogene)
- ARHGDIG (Rho GDP dissociation inhibitor gamma)
- DTX2 (deltex E3 ubiquitin ligase 2)
- NPM3 (nucleophosmin/nucleoplasmin 3)
- KLK5 (kallikrein related peptidase 5)
- ALG12 (ALG12 alpha-1,6-mannosyltransferase)
- POLL (DNA polymerase lambda)
- CEP85 (centrosomal protein 85)
- NEUROD4 (neuronal differentiation 4)
- CD3D (CD3 delta subunit of T-cell receptor complex)
- KLHL36 (kelch like family member 36)
- LZTS3 (leucine zipper tumor suppressor family member 3)
- SERPINF1 (serpin family F member 1)
- CIC (capicua transcriptional repressor)
- ZNF747 (zinc finger protein 747)
- DSPP (dentin sialophosphoprotein)
- MON1B (MON1 vesicular trafficking associated B)
- APOLD1 (apolipoprotein L domain containing 1)
- SKIC2 (SKI2 subunit of superkiller complex)
- C5 (complement C5)
- SLC25A23 (solute carrier family 25 member 23)
- HROB (homologous recombination factor with OB-fold)
- TRPC5 (transient receptor potential cation channel subfamily C member 5)
- H3C2 (H3 clustered histone 2)
- NPFFR1 (neuropeptide FF receptor 1)
- TSPAN2 (tetraspanin 2)
- GLRA1 (glycine receptor alpha 1)
- CHST10 (carbohydrate sulfotransferase 10)
- ETNK2 (ethanolamine kinase 2)
- OR2F1 (olfactory receptor family 2 subfamily F member 1)
- ELSPBP1 (epididymal sperm binding protein 1)
- MCOLN1 (mucolipin TRP cation channel 1)
- TBX19 (T-box transcription factor 19)
- KREMEN2 (kringle containing transmembrane protein 2)
- CORT (cortistatin)
- MORC3 (MORC family CW-type zinc finger 3)
- ZNF804A (zinc finger protein 804A)
- NPIPB3 (nuclear pore complex interacting protein family member B3)
- UNC119 (unc-119 lipid binding chaperone)
- GPRC5D (G protein-coupled receptor class C group 5 member D)
- LHPP (phospholysine phosphohistidine inorganic pyrophosphate phosphatase)
- GSTM5 (glutathione S-transferase mu 5)
- CDH10 (cadherin 10)
- SLC44A1 (solute carrier family 44 member 1)
- MSI1 (musashi RNA binding protein 1)
- PIM2 (Pim-2 proto-oncogene, serine/threonine kinase)
- IFT54 (intraflagellar transport 54)
- STAB2 (stabilin 2)
- POLM (DNA polymerase mu)
- DNAJC28 (DnaJ heat shock protein family (Hsp40) member C28)
- PTPRS (protein tyrosine phosphatase receptor type S)
- CA5BP1 (carbonic anhydrase 5B pseudogene 1)
- SEC14L5 (SEC14 like lipid binding 5)
- DYRK3 (dual specificity tyrosine phosphorylation regulated kinase 3)
- LINC03124 (long independently transcribed non-coding RNA 3124)
- CEL (carboxyl ester lipase)
- SAYSD1 (SAYSVFN motif domain containing 1)
- RAB5C (RAB5C, member RAS oncogene family)
- ARMCX2 (armadillo repeat containing X-linked 2)
- TRPV6 (transient receptor potential cation channel subfamily V member 6)
